AHDC1
Homo sapiens, CM4AI KOLF21J CRISPRi Gene Perturbation Atlas, Harmonizome

Up-regulated genes (249):
ADAM18 IL17F SHC2 PGC F5 RUNX2 HTR3C CLDN5 COX6A1 IRX4 ERICH6B HES3 TAS2R19 AHSG SLC6A20 RMND1 STAP1 INCA1 NPR3 R3HDML HSD17B7 SLC9A2 ITGAM TSC2 TGM2
AP1AR APOBEC3F CASP5 CELA2B H3C13 DUSP9 NIPA1 FREY1 IGFL4 CFP SEMG1 FER1L5 COL8A1 TFAP2A MGAM2 OPRM1 RNASE1 PRRX1 GFI1B EVPL SLC22A25 ZNF680 SULT6B1 C17orf78 LEP
TOX3 USH1G KLHL35 ABCA13 MYH8 CD300A CCDC154 BTBD19 RTL1 CRYGN DMBX1 CDC42EP4 GTF2IRD1 ST13 LRRC73 SLC9C2 CLC TRPV6 OOSP2 EIF4E1B SULT2A1 CFAP276 TRIM29 PDE6C TMPRSS11F
LOX TUBB1 SLC10A6 TLR4 ARSI APOO CIMIP6 PHF19 PDYN CLDN15 HLA-DQA1 ATIC GYPE SPDYC SLC16A4 LRRTM4 IQCJ SLC10A4 IGFL3 AGR2 ARMCX5-GPRASP2 CPB1 GRIN2B OPRK1 SWAP70
KCNJ15 TSGA10IP ACVR1 BCL2L15 PMP2 TIMD4 ADAM15 TMEM165 TICAM1 SP7 LILRA6 COX8A SYT5 TMCO6 FGF11 CCR6 SVOP ADAM12 TREH TPMT SKOR2 PASK LTF FAM186A SCARA5
NPIPB8 KIF1A CBX8 HUNK TCAP KLHDC1 NLRP14 GALNT12 RTP4 SLITRK6 CRYGB CXCL12 SLC6A7 GPATCH8 C6orf58 TOMM5 KLHL33 GZMM CATSPER3 FLI1 APBB3 ZBTB46 SOX1 CCDC83 UBA5
AIFM3 GREM1 FGB GOLGA8R ZEB2 RGS6 ADAMTSL5 ZC3H11C ZPLD1 BLOC1S4 CYP26C1 C10orf105 ASCL3 PCDHGA7 PDZD9 H1-6 LCNL1 CALM1 MUS81 DDI2 ALDH8A1 LRRC46 GCKR GDF9 RP1
ENTR1 DENND2B KCNA3 COPG1 LANCL3 GARIN6 ITGAD ACHE PLS1 ANKRD53 PGA5 NOD2 SMARCE1 H2BC11 UVSSA CFAP54 ELK1 KCTD21 GAD2 HSPB9 AXDND1 TNFSF14 SPDYE17 KRTAP5-11 KCNC2
NEK10 ZMYND11 LOC112694756 MUC16 ADGRG7 USP51 GALR3 PKHD1L1 FAM50A POU4F1 RAB40A H2BK1 PSMC5 FGD6 ASPA RAB13 PCDHA13 FYB1 C3orf80 PIWIL1 NRTN MAG VPS4A DNAI7 MMP20
RFNG SGPP2 PIN1 TEX101 SHISA8 CSNK2A3 SMTNL1 S1PR3 TIGD5 PRSS33 ZP1 EDN1 SARS1 CSF1R PRKAR2A HMGCS2 HSD3B2 UGP2 NUPR1 IGF2 SLC43A1 XKR5 SNTN RNF168
